# Benzocaine-1100 mg/kg in Corn Oil-Rat-Liver-0.25d

Organism: Rattus norvegicus
Source: Enrichr library DrugMatrix
Set type: genes differentially expressed in rat or human cells and tissues after a compound
Resource: https://ntp.niehs.nih.gov/drugmatrix/

Up-regulated or higher (298):
Rps8, Marchf6, Sdf2l1, Bag3, Ldha, Spcs3, Chordc1, Apcs, Sephs2, Nae1, Rack1, Pdk4, Selenof, Pigr, Ubl3, Mtx2, Fmo5, Hacl1, Sypl1, Tbca, Hprt1, Alb, Cyp2c22, Tmt1a, Nme2,
Rbm39, As3mt, Ehhadh, Apoc1, Dram2, Ttc1, RGD1564906, Ssx2ip, Nlgn2, Tmpo, Tmed7, Psmc2, RGD1561181, Ugp2, Acsl4, Kdelr2, Cd302, Tm9sf2, Ndufa5, Acadm, Plk2, Tgoln2, Trpm7, Uqcrc2, Eif5,
Cpeb4, Aldh3a2, Mterf4, Lsm5, Mgst1, Atg12, Ldhal1, C5l1, Washc3, Mat1a, Rab5if, Timm10, Mrpl15, Txn1, Rps3a, Serpina10, Aspg, Immt, Eif2s1, Tacr1, Srsf11, Bzw1, Gdi2, Uso1, Fcna,
Ube2b, Rps15, Insig2, Rps7-ps20, Sult1e1, LOC679725, Pttg1ip, Cyp3a18, Atp6v1h, Pnp, Ppa1, Tardbp, Ptcd3, Grpel1, Lsr, Map2k5, Smim26, Sc5d, Pcbp1, Rtcb, Mdh2, Pdcd6, Acaa1b, Degs1, Hdip1,
Tmed9, Hspa8, Ppp1cb, Acadvl, Ppif, Slc25a30, Cycs, Selenow, Dnaja2, Cmc1, Isca2, Babam2, Asgr2, Psma2, Cmpk1, Hspb8, Rbp1, Rps17, Ctsl, C17h6orf62-ps1, Erlin1, Rpl35a, Rps6, Ppcs, Acaa2,
Cox7b, Sec11a, Mtarc1, Sec23b, Manf, Lipc, Ciao2a, Bet1, Chpt1, Cdh17, Atp5mf, Hsd17b10, Mrpl9, Tmem256, Scp2, Atp5mc3, Selenop, Rpsa, Atp5mc2, Baat, Adra2b, Timm13, Psme4, Abcb11, G0s2,
Rpl32, Ipo7, Ahcy, Cstb, Pah, Rbis, Hmga2, Hadhb, Sult1a1, Alcam, Fgf9, Cert1, UGT1A6, Msrb1, Npm1, Rps11, Rpl39, Gclc, Fndc3a, Lamp1, Fez2, Tmem205, Smim7, Fabp1, Gsta2,
Rpl23, Mpc1, Selenoi, Pecr, Dpys, Churc1, Psmb7, Fetub, Sult2a1, Cavin3, Nap1l4, Gpat4, Psmd5, Cltc, Tspan12, Nfe2l2, Btf3l4, Pon2, Chchd3, Serp1, Ak2, Inhbe, Pnrc2, Tmem126a, Adi1,
Acadl, Nek7, Uqcrh, Glod5, Gsta3, Yipf1, Mrps35, Eef1b2, Fth1, Hsd17b6, Rps5, Rbm8a, Akr1c14, Rpl6, Pfdn5, Ccl6, Ndfip1, Prkd3, Usp33, Cops9, Zfp36l1, Eif2s2, Ddx1, Zfand6, Cdc50a,
Vdac3, Adhfe1, Nudt7, Nptxr, Pxmp4, Bnip3l, Popdc2, Tmed2, Sert1, Rps10, Cnppd1, Uba2, Gemin6, Cisd1, Cmbl, Tbce, Sds, Cul3, Mat2b, Rpl10a, Psmb4, Copb2, Med21, Cyp2c6, Ltap1,
Jade1, Psma4, Prodh1, Rpl10, Mrpl18, Rpl12, Rps19, Clp1, Pdcd2, Atp5f1a, Fbxw5, Btf3, Sdhd, Dmac1, Slc40a1, Cdh1, Cdo1, Acox1, Snrnp27, Gnpnat1, Smad5, Eif4a1, Itpa, Fkbp11, Trappc13,
Aadac, Pdcd6ip, Phlda3, Rps20, Adora3, Rad23b, Kgd4, Osgin1, Ran, S100a9, Pnpla2, Gabarap, Dpyd, Psma5, Memo1, Tmem14c, Hspe1, Eif3h, Psma6, Cept1, Sar1b, Lmbrd1, Commd6

Down-regulated or lower (302):
Abat Abcc6 Acly Acp2 Acss2 Adh1c Adipor2 Adtrp Ak3 Akap4 Akr1a1 Alad Anapc11 Anapc2 Anapc5 Ang Apoa1 Apoa5 Apoe Arg1 Arhgef19 Arl6ip5 Asgr1 Asic3 Tat
Atp6v0b Avpr1a Bckdhb Bkgd Bri3 C1s C3 C4bpa C4bpb C9 Ca3 Capn15 Ccs Cd14 Cdip1 Cebpa Cela1 Ces1c Ces1e Cfi Cib2 Cideb Cldn3 Clu Comt
Cope Cops4 Copz1 Cox19 Cp Cpb2 Cpn1 Cpq Crym Csad Ctdsp1 Cth Ctsc Ctsh Cuta Cxcl12 Cyb5a Cyp1a2 Cyp2c11 Cyp2e1 Cyp51 Cyp7a1 Cyp8b1 Dcxr Ddc
Depp1 Dgat2 Dio1 Dnpep Dus1l Ebp Ebpl Echdc1 Echs1 Eci3 Eef2 Egfr Egln1 Eif2b4 Eln Emc3 Ephx2 Erp29 Etfb Fabp7 Fads1 Fads2 Fah Fam120a Farsb
Fasn Fbp1 Fbxo9 Fcgrt Fdft1 Fgb Fh Flna Fmo1 Ftcd Fuca1 Furin Fzd5 G6pc1 Gamt Gbe1 Gc Gck Gckr Gda Ghdc Glul Glyatl2 Gnmt Grhpr
Gstm1 Gstt3 Gucy1b2 Guk1 Gys2 Haao Hal Hao2 Herpud1 Hhex Higd2a Hmgcr Hmgcs1 Hoga1 Hp Hpn Hrg Hsd17b2 HSD3B Hspa5 Icam1 Idi1 Il6r Inmt Itih3
Itih4 Kat2b Katnbl1 Kcna2 Kmt2b Kynu Laptm4b Lcat Lhfpl3 Lhpp Lias LOC685548 Lrpprc Lypla2 Macrod1 Masp2 Mbl1 Mgat4b Mgmt Mif Mrfap1 Mrpl17 Mrpl28 Mrps5 Mrps7
Msmo1 Mtarc2 Mvd Mvk Myadm Naxe Ndufaf8 Ndufb10 Ndufb8 Ndufs7 Nit1 Nit2 Nme3 Nr0b2 Nrep Nsdhl Nudt4 Orm1 P4hb Pabir1 Pacc1 Park7 Pbld1 Pck1 Pdia3
Pdia4 Pemt Pex19 Pgap6 Pitpnb Pkdcc Plau Plekhb1 Plg Plpp3 Pmvk Pon1 Ppdpf Ppp4r3a Proc Prodh2 Prph Psmb3 Psmb9 Psmd11 Psme1 Psmg1 Ptgr1 Pth2r Pts
Pyroxd2 Rai14 Rarres2 Rdh5 Rdh7 Reep6 Reln Retsat Rexo2 RGD1565157 Rnase4 Rnf8 Rnls Rpl18 Rrp7a S100b Sars1 Sccpdh Sephs1 Serpina11 Serpina3c Serpina3m Serping1 Shmt2 Sigmar1
Slc10a1 Slc22a18 Slc22a7 Slc25a10 Slc27a2 Slc2a2 Slc37a4 Slc5a7 Slc66a2 Slco2b1 Slpi Smpd1 Sod1 Sparc Spon2 Srrm2 Srsf5 Stac3 Stap2 Stard10 Stat3 Stmn1 Suclg1 SULT1C1 Swi5
Tcea3 Thada Thnsl2 Tmbim6 Tmem147 Tmem150a Tmem176a Tmem50a Tpsb2 Tram1 Trappc1 Trappc6a Tsc22d1 Tsku Tst Txnip Ubqln1 Ugt2b15 Upb1 Urah Urod Usp2 Vps51 Vtn Wbp1l
Wbp2 Xpo7
